Retinoic acid_LoVo
Homo sapiens, Harmonizome dataset Tahoe Therapeutics Tahoe 100M Perturbation Atlas

Retinoic acid perturbation in LoVo cell line (Tahoe Therapeutics)

Set type: drug perturbation
Association: gene-drug perturbation associations by differential expression of gene following drug perturbation
Measurement: gene expression by RNA-seq

Increased expression (100):
GAPDH, FAT1, SLC12A2, TXNRD1, MYO1E, PTPRG, SLC7A11, EEF2, SPTBN1, LOC105378220, PDE4D, PKP2, MUC13, ASPH, RPL13A, RIMKLB, HNRNPA1, IMMP2L, TMTC2, TRIM2, EXT1, PCBP2, MT2A, NPM1, CENPF,
MKI67, WWOX, RNF145, PPFIBP1, PHLPP1, TOP2A, WWC1, EGR1, ATXN1, ERRFI1, NEDD4L, VCL, ARL15, HNRNPA2B1, PRELID2, PHLDA1, TNFRSF21, FOXP1, MYOF, LRBA, ATP2B1, PDZD8, NCOA7, RPL3, DUSP4,
MLLT3, ITPR2, ENO1, SQSTM1, PARD3B, FBXL17, MX1, RFX3, NR4A1, NFKBIZ, WARS1, PLEKHG1, EPS8, CEMIP, RNF43, AHCYL2, APLP2, CCSER1, FTH1, RPL5, TC2N, LGR4, SLCO1B3, PCM1, ANP32B,
SMYD3, SH3RF2, EPB41L2, EFNA5, EIF1, RPL21, ASNS, PTPRK, UACA, ANK3, EIF4G2, WNK1, ANKRD11, ROCK2, RIGI, MPP2, ITGA2, ARHGAP42, SAMD5, LARGE1, SIPA1L1, PHF14, NHS, CCPG1, SEMA3C

Decreased expression (100):
TPT1, RPS6, HSPA5, HSP90B1, RPL34, TMSB10, PTMA, CEACAM5, RPL35A, FLNB, RPLP1, GMDS, IL1RAPL1, RPS6KA5, RPL31, RPS8, F3, RPS21, RPS24, RPL37A, HLA-B, RPS25, RPL26, TSPAN8, LRRFIP1,
S100A6, DSPP, GOLGA4, NPSR1, UBE2H, SCD, CD55, SERPINB5, CALB1, MCU, ESYT2, RRBP1, CANX, MPRIP, RPLP2, MDM2, PERP, RABGEF1, PDIA3, FRMD5, KRT19, SVIL, RPL36, CEACAM6, ACTN4,
HDLBP, MSI2, LAMB3, CALU, EZR, RREB1, RPS27A, RPL11, AGR2, RAB1A, ZFP36L2, RPL37, RPL27A, RBM25, COBL, DSG2, YWHAZ, SEC31A, ACSL3, RPL36A, ZCCHC7, NT5C2, PIK3AP1, P4HA1, KRT18,
NPEPPS, IFI27, FERMT1, DIAPH1, CUX1, LAMA4, SLMAP, MBOAT2, RPS13, MYH14, RALA, RPS19, AOPEP, COG5, PTPRR, RPL8, OSBPL3, MUC2, LAMC2, RPS14, PPP2R2A, BIRC6, BAIAP2L1, COL17A1, FOXO3
